AB-25-XU75_0.01uM
Homo sapiens, Harmonizome dataset NIBR DRUG-seq U2OS MoA Box Gene Expression Profiles

Dose=0.01uM, 5-(dimethylamino)-N-(3,4-dimethyl-5-isoxazolyl)-1-naphthalenesulfonamide, Endothelin ETA Receptor Antagonists;EDNRA antagonist targeting EDNRA (Novartis, 122272)

Link: https://pubchem.ncbi.nlm.nih.gov/compound/122272
Set type: drug perturbation
Association: gene-drug perturbation associations by differential expression of gene following drug perturbation
Measurement: gene expression by RNA-seq

Increased expression (12):
LPA, RPLP2, RBM3, NME1, SPCS1, PRMT8, RPL31, FAU, STXBP5L, NDUFA11, RPS20, RPL18A

Decreased expression (12):
SMCHD1, PKN2, RAB1B, SS18, PSME3, ITM2C, F2R, NFKBIA, RPL32, C1orf35, APBB1, EDEM2
